BRD-K92571446_WZ-3105_MCF7_3_h_10_um
Homo sapiens, Harmonizome dataset LINCS L1000 CMAP Signatures of Differentially Expressed Genes for Small Molecules

Set type: small molecule perturbation
Association: gene-small molecule associations by differential expression of gene following small molecule perturbation
Measurement: gene expression by L1000 assay

Increased expression (58):
PLA2G2A, STEAP1, STXBP1, ME1, SORD, NPR3, RHOBTB3, LOC100272216, S100A2, SPARC, GPX3, SPINK4, AGL, CASP2, SPP1, PAX8, 1060P11.3, IGF1, EIF1AY, SERPINE2, CXCL8, NEAT1, SPOCK1, OLFM4, FOLR1,
SCNN1A, IGFBP5, E2F2, CDH2, BIN1, EPHB2, DEFA6, PRAME, SLC39A6, FAM171A1, RPS4Y1, IGFBP7, PCP4, TFF3, TMEM47, ENO2, DDX3Y, TGFBI, COMP, EMX2, ALDH1A3, UCHL1, MMP3, NNT, TCN1,
GHR, IFITM1, MAB21L2, PLCB4, SLC1A4, KCNJ15, KDM5D, TPCN1

Decreased expression (77):
- MAFF (MAF bZIP transcription factor F)
- RBM34 (RNA binding motif protein 34)
- IER2 (immediate early response 2)
- HOPX (HOP homeobox)
- SUV39H1 (SUV39H1 histone lysine methyltransferase)
- RNF138 (ring finger protein 138)
- XIST (X inactive specific transcript)
- POLE2 (DNA polymerase epsilon 2, accessory subunit)
- JMJD6 (jumonji domain containing 6, arginine demethylase and lysine hydroxylase)
- ARID4B (AT-rich interaction domain 4B)
- EVI2A (ecotropic viral integration site 2A)
- RSL1D1 (ribosomal L1 domain containing 1)
- NOL11 (nucleolar protein 11)
- RGS5 (regulator of G protein signaling 5)
- HEY1 (hes related family bHLH transcription factor with YRPW motif 1)
- PDE4B (phosphodiesterase 4B)
- MTF2 (metal response element binding transcription factor 2)
- ID1 (inhibitor of DNA binding 1)
- SOX4 (SRY-box transcription factor 4)
- XBP1 (X-box binding protein 1)
- SPRED2 (sprouty related EVH1 domain containing 2)
- GATA3 (GATA binding protein 3)
- EIF5 (eukaryotic translation initiation factor 5)
- GSPT2 (G1 to S phase transition 2)
- CITED2 (Cbp/p300 interacting transactivator with ED-rich tail 2)
- ESR1 (estrogen receptor 1)
- ZFP36L2 (ZFP36 like 2 zinc finger CCCH-type)
- CA2 (carbonic anhydrase 2)
- ZNF281 (zinc finger protein 281)
- ARID5B (AT-rich interaction domain 5B)
- WEE1 (WEE1 G2 checkpoint kinase)
- RBM15 (RNA binding motif protein 15)
- UTP14A (UTP14A small subunit processome component)
- RAP2B (RAP2B, member of RAS oncogene family)
- RFC2 (replication factor C subunit 2)
- BAMBI (BMP and activin membrane bound inhibitor)
- DNAJA3 (DnaJ heat shock protein family (Hsp40) member A3)
- TF (transferrin)
- RPP38 (ribonuclease P/MRP subunit p38)
- LTF (lactotransferrin)
- CDC25A (cell division cycle 25A)
- RND3 (Rho family GTPase 3)
- ZNF394 (zinc finger protein 394)
- MCM5 (minichromosome maintenance complex component 5)
- SMG8 (SMG8 nonsense mediated mRNA decay factor)
- TSKU (tsukushi, small leucine rich proteoglycan)
- SMAD1 (SMAD family member 1)
- CHN1 (chimerin 1)
- TFAP2C (transcription factor AP-2 gamma)
- JADE2 (jade family PHD finger 2)
- MED13 (mediator complex subunit 13)
- RRS1 (regulator of ribosome synthesis 1)
- NFIL3 (nuclear factor, interleukin 3 regulated)
- FASTKD5 (FASTK mitochondrial RNA regulator 5)
- CAMK2N1 (calcium/calmodulin dependent protein kinase II inhibitor 1)
- KLHL9 (kelch like family member 9)
- PTPRZ1 (protein tyrosine phosphatase receptor type Z1)
- PDGFA (platelet derived growth factor subunit A)
- TCF7L2 (transcription factor 7 like 2)
- NRIP1 (nuclear receptor interacting protein 1)
- IER5 (immediate early response 5)
- CEBPA (CCAAT enhancer binding protein alpha)
- EFNA1 (ephrin A1)
- NXT1 (nuclear transport factor 2 like export factor 1)
- SAMSN1 (SAM domain, SH3 domain and nuclear localization signals 1)
- SNRK (SNF related kinase)
- ELF1 (E74 like ETS transcription factor 1)
- PER2 (period circadian regulator 2)
- CDKN1B (cyclin dependent kinase inhibitor 1B)
- BMP2 (bone morphogenetic protein 2)
- ASF1A (anti-silencing function 1A histone chaperone)
- SERTAD2 (SERTA domain containing 2)
- SMAD3 (SMAD family member 3)
- ZEB1 (zinc finger E-box binding homeobox 1)
- QKI (QKI, KH domain containing RNA binding)
- DNAJB1 (DnaJ heat shock protein family (Hsp40) member B1)
- CDCA4 (cell division cycle associated 4)
